Organism: Mus musculus
Source: Enrichr library SysMyo Muscle Gene Sets
Set type: genes differentially expressed in disease samples or models against controls
Resource: http://sys-myo.rhcloud.com/

Down-regulated or lower (150):
Fut2b, Taf6, Piwil2, Bnip3, Sphk2, Pmm1, Nherf2, Rps5, Tmem9b, Ppp1r1a, Limd1, Nfil3, Dnajb5, Tmod4, Gde1, Hyal2, Reps1, Ech1, Scn4a, Cish, Phb1, Smarcc1, Tmod1, Ptges, Sprr2d,
Myoz1, Mlh1, Gtf2h4, Chi3l1, Smpd1, Evl, Il1r2, Gnl1, Apba3, Ncam1, Rps15, Gfi1, Dpysl4, Ei24, Magix, Qki, Dctpp1, Cox7c, Inpp5k, Ndufb11, Prcc, Gm7536, Zc3h7b, VDAC1KIF3C, Cox8b,
Dnajb3, Cobl, Crx, Kcne3, CCL27AACTR10, Tpm1, Nme6, Adss1, Dguok, Phlda3, Inmt, Endog, Gstp1, Krt1, Apoc1, Gpi1, Pafah1b1, Pnkp, Ccrl2, Actn3, G0s2, Bmal1, Nat8f2, Timp4, Rack1,
Kcmf1, Trappc2l, Hspa1l, Nat2, BC017612, Ggta1, Atf4, Psmb4, Tex261, Ramp1, Nsmaf, Ints6, Snap25, Rpl27a, Tpm2, Kif13b, Rbbp9, Socs2, Hint1, Coq8a, EXOC7PHB2, Ghr, Gdf3, Glb1, Ank,
Slc22a3, Fn3k, Ubc, Stk25, Lhx9, Dusp1, Sema6c, Tom1, Sdc4, Rrm1, Slco3a1, Gm5884, Hk2, Poll, Rbm38, Kifc3, Nudt19, Alas1, Mrpl4, Tnip1, Cyp2c37, Ethe1, Slc2a4, Glrx3, Csnk2b,
Ndufaf3, Eif1, Ptp4a3, Pde4b, Pdk2, Fdft1, Sfrp2, Ddx1, Mif, Prkaca, Ruvbl2, Antxr2, Anxa6, Or1e17, Anxa10, Akr1e1, Tmod3, Fabp3, Atp5mf, Cryab, Schip1, Ap4s1, Gfpt2, Fbxl3, Ldha

Set: MGS142 Murine quad dysf v ctl PMID 16306063
Study: PMID:16306063
